Gene set: CPC011 PC3 24H-vinorelbine-10.0
Species: Homo sapiens
Database: Enrichr library LINCS L1000 Chem Pert
Set type: genes differentially expressed after treatment with a drug or compound
Resource: https://clue.io/

Up-regulated or higher (64):
- CDC23 (cell division cycle 23)
- CD22 (CD22 molecule)
- CROCC (ciliary rootlet coiled-coil, rootletin)
- SMNDC1 (survival motor neuron domain containing 1)
- BTD (biotinidase)
- HCG4B (HLA complex group 4B)
- SGF29 (SAGA complex associated factor 29)
- ZNF91 (zinc finger protein 91)
- UBQLN2 (ubiquilin 2)
- ATP2A3 (ATPase sarcoplasmic/endoplasmic reticulum Ca2+ transporting 3)
- ANXA11 (annexin A11)
- FANCC (FA complementation group C)
- CRHR1 (corticotropin releasing hormone receptor 1)
- DRAM1 (DNA damage regulated autophagy modulator 1)
- ADAM17 (ADAM metallopeptidase domain 17)
- BATF (basic leucine zipper ATF-like transcription factor)
- ADH5 (alcohol dehydrogenase 5 (class III), chi polypeptide)
- ACOT7 (acyl-CoA thioesterase 7)
- HEMK1 (HemK methyltransferase 1, mitochondrial release factors N(5)-glutamine)
- C1QB (complement C1q B chain)
- NOTCH1 (notch receptor 1)
- VAV3 (vav guanine nucleotide exchange factor 3)
- B4GALT7 (beta-1,4-galactosyltransferase 7)
- NOS3 (nitric oxide synthase 3)
- ANO2 (anoctamin 2)
- ABI2 (abl interactor 2)
- AP1M2 (adaptor related protein complex 1 subunit mu 2)
- AQP1 (aquaporin 1 (Colton blood group))
- MAP3K4 (mitogen-activated protein kinase kinase kinase 4)
- CACNG4 (calcium voltage-gated channel auxiliary subunit gamma 4)
- CACNG5 (calcium voltage-gated channel auxiliary subunit gamma 5)
- RASGRF1 (Ras protein specific guanine nucleotide releasing factor 1)
- SMYD3 (SET and MYND domain containing 3)
- CLDN7 (claudin 7)
- HLA-B (major histocompatibility complex, class I, B)
- TRIB3 (tribbles pseudokinase 3)
- ABCD3 (ATP binding cassette subfamily D member 3)
- LDB3 (LIM domain binding 3)
- COPZ1 (coat protein complex I subunit zeta 1)
- APOE (apolipoprotein E)
- C11orf71 (chromosome 11 open reading frame 71)
- EZH2 (enhancer of zeste 2 polycomb repressive complex 2 subunit)
- AAK1 (AP2 associated kinase 1)
- HS6ST1 (heparan sulfate 6-O-sulfotransferase 1)
- CENPS (centromere protein S)
- PRCP (prolylcarboxypeptidase)
- KLK3 (kallikrein related peptidase 3)
- ANO1 (anoctamin 1)
- DCAF11 (DDB1 and CUL4 associated factor 11)
- KIF18B (kinesin family member 18B)
- CBFA2T2 (CBFA2/RUNX1 partner transcriptional co-repressor 2)
- DSG2 (desmoglein 2)
- CCR1 (C-C motif chemokine receptor 1)
- RPN1 (ribophorin I)
- ACAA2 (acetyl-CoA acyltransferase 2)
- EMC7 (ER membrane protein complex subunit 7)
- OXCT1 (3-oxoacid CoA-transferase 1)
- PVR (PVR cell adhesion molecule)
- TCF21 (transcription factor 21)
- PVALB (parvalbumin)
- CTBP2 (C-terminal binding protein 2)
- PHKB (phosphorylase kinase regulatory subunit beta)
- ABCA5 (ATP binding cassette subfamily A member 5)
- JPT2 (Jupiter microtubule associated homolog 2)

Down-regulated or lower (86):
- ANAPC5 (anaphase promoting complex subunit 5)
- CLN3 (CLN3 lysosomal/endosomal transmembrane protein, battenin)
- MYL9 (myosin light chain 9)
- ITCH (itchy E3 ubiquitin protein ligase)
- RUVBL1 (RuvB like AAA ATPase 1)
- DUSP3 (dual specificity phosphatase 3)
- B3GALT1 (beta-1,3-galactosyltransferase 1)
- COX7B (cytochrome c oxidase subunit 7B)
- BLK (BLK proto-oncogene, Src family tyrosine kinase)
- AP3B1 (adaptor related protein complex 3 subunit beta 1)
- IQSEC3 (IQ motif and Sec7 domain ArfGEF 3)
- EP300 (EP300 lysine acetyltransferase)
- NRP1 (neuropilin 1)
- CALY (calcyon neuron specific vesicular protein)
- ENPP1 (ectonucleotide pyrophosphatase/phosphodiesterase 1)
- RPAP1 (RNA polymerase II associated protein 1)
- BCAR3 (BCAR3 adaptor protein, NSP family member)
- COX7A2 (cytochrome c oxidase subunit 7A2)
- FOLH1 (folate hydrolase 1)
- DDX4 (DEAD-box helicase 4)
- ANKRD49 (ankyrin repeat domain 49)
- CES3 (carboxylesterase 3)
- CASKIN2 (CASK interacting protein 2)
- ACTB (actin beta)
- CNOT7 (CCR4-NOT transcription complex subunit 7)
- H1-10 (H1.10 linker histone)
- BABAM2 (BRISC and BRCA1 A complex member 2)
- MAPKAPK2 (MAPK activated protein kinase 2)
- DSP (desmoplakin)
- ANKRD12 (ankyrin repeat domain 12)
- IGFALS (insulin like growth factor binding protein acid labile subunit)
- GRIN1 (glutamate ionotropic receptor NMDA type subunit 1)
- SHC1 (SHC adaptor protein 1)
- NPAS2 (neuronal PAS domain protein 2)
- ACTN4 (actinin alpha 4)
- AIF1 (allograft inflammatory factor 1)
- ABCA1 (ATP binding cassette subfamily A member 1)
- BNC2 (basonuclin zinc finger protein 2)
- CALM1 (calmodulin 1)
- ANO10 (anoctamin 10)
- ATP2A3 (ATPase sarcoplasmic/endoplasmic reticulum Ca2+ transporting 3)
- CDC16 (cell division cycle 16)
- IKBKE (inhibitor of nuclear factor kappa B kinase subunit epsilon)
- CENPN (centromere protein N)
- ALDH9A1 (aldehyde dehydrogenase 9 family member A1)
- GAP43 (growth associated protein 43)
- CNOT4 (CCR4-NOT transcription complex subunit 4)
- ELK4 (ETS transcription factor ELK4)
- AMD1 (adenosylmethionine decarboxylase 1)
- ATP13A3 (ATPase 13A3)
- HNF4A (hepatocyte nuclear factor 4 alpha)
- CREB1 (cAMP responsive element binding protein 1)
- CA4 (carbonic anhydrase 4)
- HLA-DRA (major histocompatibility complex, class II, DR alpha)
- ANK2 (ankyrin 2)
- NRAS (NRAS proto-oncogene, GTPase)
- C6orf120 (chromosome 6 open reading frame 120)
- DDX3X (DEAD-box helicase 3 X-linked)
- ADAM22 (ADAM metallopeptidase domain 22)
- CLTC (clathrin heavy chain)
- SYPL1 (synaptophysin like 1)
- CEP97 (centrosomal protein 97)
- GOLGA2 (golgin A2)
- BAZ2A (bromodomain adjacent to zinc finger domain 2A)
- MBNL2 (muscleblind like splicing regulator 2)
- PHC1 (polyhomeotic homolog 1)
- TMEM230 (transmembrane protein 230)
- ATF4 (activating transcription factor 4)
- DBI (diazepam binding inhibitor, acyl-CoA binding protein)
- TM9SF3 (transmembrane 9 superfamily member 3)
- PLCE1 (phospholipase C epsilon 1)
- CHN2 (chimerin 2)
- KRT84 (keratin 84)
- REEP5 (receptor accessory protein 5)
- APMAP (adipocyte plasma membrane associated protein)
- CDC14B (cell division cycle 14B)
- CDKN1A (cyclin dependent kinase inhibitor 1A)
- AICDA (activation induced cytidine deaminase)
- LSR (lipolysis stimulated lipoprotein receptor)
- CLEC1B (C-type lectin domain family 1 member B)
- AKAP13 (A-kinase anchoring protein 13)
- NPR2 (natriuretic peptide receptor 2)
- ALDOA (aldolase, fructose-bisphosphate A)
- AMACR (alpha-methylacyl-CoA racemase)
- FGFR1 (fibroblast growth factor receptor 1)
- CHRNA4 (cholinergic receptor nicotinic alpha 4 subunit)
